Organism: Homo sapiens
Source: Enrichr library LINCS L1000 Chem Pert
Set type: genes differentially expressed after treatment with a drug or compound
Resource: https://clue.io/

Up-regulated or higher (95):
- ABLIM1 (actin binding LIM protein 1)
- ACSF2 (acyl-CoA synthetase family member 2)
- AGO2 (argonaute RISC catalytic component 2)
- AKR1C3 (aldo-keto reductase family 1 member C3)
- ALDH18A1 (aldehyde dehydrogenase 18 family member A1)
- ANXA11 (annexin A11)
- AP2S1 (adaptor related protein complex 2 subunit sigma 1)
- APOE (apolipoprotein E)
- ARID5B (AT-rich interaction domain 5B)
- ARL4A (ARF like GTPase 4A)
- ARSD (arylsulfatase D)
- ASRGL1 (asparaginase and isoaspartyl peptidase 1)
- ATF1 (activating transcription factor 1)
- ATXN10 (ataxin 10)
- AZIN1 (antizyme inhibitor 1)
- B4GALT4 (beta-1,4-galactosyltransferase 4)
- C2CD5 (C2 calcium dependent domain containing 5)
- CARMIL1 (capping protein regulator and myosin 1 linker 1)
- CBLL1 (Cbl proto-oncogene like 1)
- CCDC177 (coiled-coil domain containing 177)
- CCHCR1 (coiled-coil alpha-helical rod protein 1)
- CDC20 (cell division cycle 20)
- CDC27 (cell division cycle 27)
- CDK10 (cyclin dependent kinase 10)
- CELF2 (CUGBP Elav-like family member 2)
- CEP83 (centrosomal protein 83)
- CERS4 (ceramide synthase 4)
- CHMP4A (charged multivesicular body protein 4A)
- CNOT4 (CCR4-NOT transcription complex subunit 4)
- CXCR5 (C-X-C motif chemokine receptor 5)
- DCAF11 (DDB1 and CUL4 associated factor 11)
- DCTD (dCMP deaminase)
- DDB2 (damage specific DNA binding protein 2)
- DDX28 (DEAD-box helicase 28)
- DGCR6L (DiGeorge syndrome critical region gene 6 like)
- DHRS7 (dehydrogenase/reductase 7)
- DR1 (down-regulator of transcription 1)
- EHBP1 (EH domain binding protein 1)
- EIF4E (eukaryotic translation initiation factor 4E)
- ELAVL2 (ELAV like RNA binding protein 2)
- ELOVL6 (ELOVL fatty acid elongase 6)
- ENC1 (ectodermal-neural cortex 1)
- EPB41L2 (erythrocyte membrane protein band 4.1 like 2)
- ERG28 (ergosterol biosynthesis 28 homolog)
- FAM163A (family with sequence similarity 163 member A)
- FGFR2 (fibroblast growth factor receptor 2)
- FOXC2 (forkhead box C2)
- FOXI1 (forkhead box I1)
- G3BP1 (G3BP stress granule assembly factor 1)
- GNL3L (G protein nucleolar 3 like)
- GTF2H2B (general transcription factor IIH subunit 2B (pseudogene))
- GYS1 (glycogen synthase 1)
- HMX1 (H6 family homeobox 1)
- HUNK (hormonally up-regulated Neu-associated kinase)
- IL16 (interleukin 16)
- ITM2B (integral membrane protein 2B)
- KCND3 (potassium voltage-gated channel subfamily D member 3)
- KIF18B (kinesin family member 18B)
- KIF22 (kinesin family member 22)
- KIF5B (kinesin family member 5B)
- KRT10 (keratin 10)
- KXD1 (KxDL motif containing 1)
- LFNG (LFNG O-fucosylpeptide 3-beta-N-acetylglucosaminyltransferase)
- LRFN4 (leucine rich repeat and fibronectin type III domain containing 4)
- LSM14A (LSM14A mRNA processing body assembly factor)
- LYN (LYN proto-oncogene, Src family tyrosine kinase)
- MAP2K2 (mitogen-activated protein kinase kinase 2)
- MAPKAP1 (MAPK associated protein 1)
- MEIS3P1 (Meis homeobox 3 pseudogene 1)
- MLN (motilin)
- MPC2 (mitochondrial pyruvate carrier 2)
- NBR1 (NBR1 autophagy cargo receptor)
- NCR3 (natural cytotoxicity triggering receptor 3)
- NOSIP (nitric oxide synthase interacting protein)
- NOTCH1 (notch receptor 1)
- NR1H2 (nuclear receptor subfamily 1 group H member 2)
- NRF1 (nuclear respiratory factor 1)
- NRG1 (neuregulin 1)
- NUP153 (nucleoporin 153)
- OAT (ornithine aminotransferase)
- P4HTM (prolyl 4-hydroxylase, transmembrane)
- PPP1R7 (protein phosphatase 1 regulatory subunit 7)
- RAP1GAP (RAP1 GTPase activating protein)
- SEC23A (SEC23 homolog A, COPII component)
- SEC63 (SEC63 protein translocation regulator)
- STXBP1 (syntaxin binding protein 1)
- SYK (spleen associated tyrosine kinase)
- TMEM63A (transmembrane protein 63A)
- UBE2C (ubiquitin conjugating enzyme E2 C)
- UBQLN2 (ubiquilin 2)
- UGCG (UDP-glucose ceramide glucosyltransferase)
- WWC2 (WW and C2 domain containing 2)
- WWOX (WW domain containing oxidoreductase)
- XBP1 (X-box binding protein 1)
- ZNF768 (zinc finger protein 768)

Down-regulated or lower (64):
- ABCC6 (ATP binding cassette subfamily C member 6)
- ACAA1 (acetyl-CoA acyltransferase 1)
- ACSBG1 (acyl-CoA synthetase bubblegum family member 1)
- AICDA (activation induced cytidine deaminase)
- AK2 (adenylate kinase 2)
- AKT1 (AKT serine/threonine kinase 1)
- AP1S1 (adaptor related protein complex 1 subunit sigma 1)
- AP1S2 (adaptor related protein complex 1 subunit sigma 2)
- APEH (acylaminoacyl-peptide hydrolase)
- ARHGAP25 (Rho GTPase activating protein 25)
- ATP5PD (ATP synthase peripheral stalk subunit d)
- BBS7 (Bardet-Biedl syndrome 7)
- BNC2 (basonuclin zinc finger protein 2)
- BRCA2 (BRCA2 DNA repair associated)
- BSPRY (B-box and SPRY domain containing)
- C2 (complement C2)
- CAMK2B (calcium/calmodulin dependent protein kinase II beta)
- CCDC33 (coiled-coil domain containing 33)
- CCDC40 (coiled-coil domain 40 molecular ruler complex subunit)
- CCL5 (C-C motif chemokine ligand 5)
- CDC42BPA (CDC42 binding protein kinase alpha)
- CDK1 (cyclin dependent kinase 1)
- CDKN2D (cyclin dependent kinase inhibitor 2D)
- CIB2 (calcium and integrin binding family member 2)
- CLN3 (CLN3 lysosomal/endosomal transmembrane protein, battenin)
- CLPTM1 (CLPTM1 regulator of GABA type A receptor forward trafficking)
- CNOT4 (CCR4-NOT transcription complex subunit 4)
- COL11A2 (collagen type XI alpha 2 chain)
- CPNE6 (copine 6)
- CTRB2 (chymotrypsinogen B2)
- DAXX (death domain associated protein)
- DICER1 (dicer 1, ribonuclease III)
- DNASE2 (deoxyribonuclease 2, lysosomal)
- DPY19L2P2 (DPY19L2 pseudogene 2)
- EBP (EBP cholestenol delta-isomerase)
- EFCAB14 (EF-hand calcium binding domain 14)
- EGFR (epidermal growth factor receptor)
- EHMT1 (euchromatic histone lysine methyltransferase 1)
- ELSPBP1 (epididymal sperm binding protein 1)
- EML3 (EMAP like 3)
- FAM120A (family with sequence similarity 120 member A)
- FKBP14 (FKBP prolyl isomerase 14)
- GPATCH8 (G-patch domain containing 8)
- GPRASP3 (G protein-coupled receptor associated sorting protein family member 3)
- H2BC8 (H2B clustered histone 8)
- HBB (hemoglobin subunit beta)
- HFE (homeostatic iron regulator)
- HSPH1 (heat shock protein family H (Hsp110) member 1)
- IGHM (immunoglobulin heavy constant mu)
- LAMP5 (lysosome associated membrane protein 5)
- LINC00574 (long independently transcribed non-coding RNA 574)
- LINC01565 (long independently transcribed non-coding RNA 1565)
- MELK (maternal embryonic leucine zipper kinase)
- RETREG2 (reticulophagy regulator family member 2)
- RMC1 (regulator of MON1-CCZ1)
- RNMT (RNA guanine-7 methyltransferase)
- RRN3 (RNA polymerase I transcription factor RRN3)
- SNHG20 (small nucleolar RNA host gene 20)
- STAT5B (signal transducer and activator of transcription 5B)
- TWF2 (twinfilin actin binding protein 2)
- USP22 (ubiquitin specific peptidase 22)
- ZNF586 (zinc finger protein 586)
- ZNF787 (zinc finger protein 787)
- ZNHIT3 (zinc finger HIT-type containing 3)

Gene set: CPC014 A375 6H-s1018-10.0
